LJP005 HCC515 24H-PF-477736-0.37
Homo sapiens, Enrichr library LINCS L1000 Chem Pert

Set type: genes differentially expressed after treatment with a drug or compound
Resource: https://clue.io/

Up-regulated or higher (66):
GRN, EIF2S2, FOSB, ATF3, NEAT1, VAMP1, JUN, EGR1, CTSA, MIR22HG, CST3, PPP2R3C, PTH2R, CCNB1IP1, DUSP1, PAN2, RYR1, NIBAN1, HBEGF, MAFF, PMAIP1, TIPARP, CEMIP, PDE4DIP, EZH2,
PLSCR3, EGR3, IFRD1, PLA2G4C, SELENOP, SNHG32, CDK12, AGA, PLD3, SLC3A2, BMP7, FOS, TSC22D3, ASNS, RELB, CEBPB, SAT1, EGR2, CARS1, GADD45A, SLC38A1, NEU1, CHAC1, GOLGA8B, MAP1LC3B,
KDM6B, IER5, TESC, CXCL12, CDKN1C, CST1, NPIPA1, ATF4, PPP1R15A, CDK2AP2, GOLGA8A, PLCB4, DDIT3, TFF3, GCH1, TAF1D

Down-regulated or lower (64):
- SFN (stratifin)
- KRT7 (keratin 7)
- IMPA2 (inositol monophosphatase 2)
- IGFBP3 (insulin like growth factor binding protein 3)
- A2M (alpha-2-macroglobulin)
- DPYSL2 (dihydropyrimidinase like 2)
- KCTD12 (potassium channel tetramerization domain containing 12)
- TRAPPC3 (trafficking protein particle complex subunit 3)
- IL7R (interleukin 7 receptor)
- ACOX2 (acyl-CoA oxidase 2)
- CDC27 (cell division cycle 27)
- C3 (complement C3)
- GPM6B (glycoprotein M6B)
- SLPI (secretory leukocyte peptidase inhibitor)
- CDH1 (cadherin 1)
- LCN2 (lipocalin 2)
- MREG (melanoregulin)
- AGR2 (anterior gradient 2, protein disulphide isomerase family member)
- TGM2 (transglutaminase 2)
- ARL4C (ARF like GTPase 4C)
- KRT18 (keratin 18)
- PON2 (paraoxonase 2)
- CP (ceruloplasmin)
- ALOX5AP (arachidonate 5-lipoxygenase activating protein)
- PLOD2 (procollagen-lysine,2-oxoglutarate 5-dioxygenase 2)
- GPRC5A (G protein-coupled receptor class C group 5 member A)
- EMP1 (epithelial membrane protein 1)
- ST6GAL1 (ST6 beta-galactoside alpha-2,6-sialyltransferase 1)
- TGFBR2 (transforming growth factor beta receptor 2)
- RBP4 (retinol binding protein 4)
- RARRES2 (retinoic acid receptor responder 2)
- SLC39A8 (solute carrier family 39 member 8)
- PODXL (podocalyxin like)
- S100A10 (S100 calcium binding protein A10)
- MRTFB (myocardin related transcription factor B)
- EPCAM (epithelial cell adhesion molecule)
- SPON1 (spondin 1)
- GPER1 (G protein-coupled estrogen receptor 1)
- TACSTD2 (tumor associated calcium signal transducer 2)
- PTPRK (protein tyrosine phosphatase receptor type K)
- GJA1 (gap junction protein alpha 1)
- EDNRB (endothelin receptor type B)
- TBC1D4 (TBC1 domain family member 4)
- SELL (selectin L)
- KRT19 (keratin 19)
- MT1E (metallothionein 1E)
- PIK3C2B (phosphatidylinositol-4-phosphate 3-kinase catalytic subunit type 2 beta)
- PEG10 (paternally expressed 10)
- MT1M (metallothionein 1M)
- FOLR1 (folate receptor alpha)
- CA12 (carbonic anhydrase 12)
- IQGAP1 (IQ motif containing GTPase activating protein 1)
- WWTR1 (WW domain containing transcription regulator 1)
- TMEM100 (transmembrane protein 100)
- SLC26A2 (solute carrier family 26 member 2)
- NFIB (nuclear factor I B)
- CCNA2 (cyclin A2)
- NME4 (NME/NM23 nucleoside diphosphate kinase 4)
- GNG11 (G protein subunit gamma 11)
- ENC1 (ectodermal-neural cortex 1)
- TMEM97 (transmembrane protein 97)
- EMP2 (epithelial membrane protein 2)
- MAP3K5 (mitogen-activated protein kinase kinase kinase 5)
- TUBB6 (tubulin beta 6 class V)
